Organism: Homo sapiens
Source: Harmonizome dataset Tahoe Therapeutics Tahoe 100M Perturbation Atlas
Set type: drug perturbation
Association: gene-drug perturbation associations by differential expression of gene following drug perturbation
Measurement: gene expression by RNA-seq

Increased expression (100):
- VIM (vimentin)
- MYH9 (myosin heavy chain 9)
- COL6A1 (collagen type VI alpha 1 chain)
- NAV2 (neuron navigator 2)
- VEGFA (vascular endothelial growth factor A)
- STC1 (stanniocalcin 1)
- FN1 (fibronectin 1)
- FLNA (filamin A)
- CD109 (CD109 molecule)
- PALM2AKAP2 (PALM2 and AKAP2 fusion)
- MSN (moesin)
- HNRNPA1 (heterogeneous nuclear ribonucleoprotein A1)
- PPP1R15A (protein phosphatase 1 regulatory subunit 15A)
- CEMIP (cell migration inducing hyaluronidase 1)
- PABPC1 (poly(A) binding protein cytoplasmic 1)
- FMNL2 (formin like 2)
- LRRFIP1 (LRR binding FLII interacting protein 1)
- CEP250 (centrosomal protein 250)
- SPTBN1 (spectrin beta, non-erythrocytic 1)
- AKAP12 (A-kinase anchoring protein 12)
- HSP90AB1 (heat shock protein 90 alpha family class B member 1)
- TGM2 (transglutaminase 2)
- HPCAL1 (hippocalcin like 1)
- NUMA1 (nuclear mitotic apparatus protein 1)
- MAP4K4 (mitogen-activated protein kinase kinase kinase kinase 4)
- FNIP1 (folliculin interacting protein 1)
- JARID2 (jumonji and AT-rich interaction domain containing 2)
- RB1CC1 (RB1 inducible coiled-coil 1)
- HLA-A (major histocompatibility complex, class I, A)
- PLEC (plectin)
- DOCK5 (dedicator of cytokinesis 5)
- APLP2 (amyloid beta precursor like protein 2)
- CLEC11A (C-type lectin domain containing 11A)
- P4HA2 (prolyl 4-hydroxylase subunit alpha 2)
- TPM3 (tropomyosin 3)
- PITPNC1 (phosphatidylinositol transfer protein cytoplasmic 1)
- SETD5 (SET domain containing 5)
- CALR (calreticulin)
- SCD (stearoyl-CoA desaturase)
- WAC (WW domain containing adaptor with coiled-coil)
- EIF4G1 (eukaryotic translation initiation factor 4 gamma 1)
- SMAD3 (SMAD family member 3)
- PTPRF (protein tyrosine phosphatase receptor type F)
- UBR5 (ubiquitin protein ligase E3 component n-recognin 5)
- ARRDC3 (arrestin domain containing 3)
- HUWE1 (HECT, UBA and WWE domain containing E3 ubiquitin protein ligase 1)
- BNIP3L (BCL2 interacting protein 3 like)
- TFPI2 (tissue factor pathway inhibitor 2)
- NR3C1 (nuclear receptor subfamily 3 group C member 1)
- STK10 (serine/threonine kinase 10)
- PPP1R18 (protein phosphatase 1 regulatory subunit 18)
- MKI67 (marker of proliferation Ki-67)
- AGAP1 (ArfGAP with GTPase domain, ankyrin repeat and PH domain 1)
- ITGA3 (integrin subunit alpha 3)
- HDGF (heparin binding growth factor)
- IGFN1 (immunoglobulin like and fibronectin type III domain containing 1)
- EHBP1L1 (EH domain binding protein 1 like 1)
- ENO2 (enolase 2)
- CTNNBL1 (catenin beta like 1)
- BACE2 (beta-secretase 2)
- CTNNB1 (catenin beta 1)
- SUPT5H (SPT5 homolog, DSIF elongation factor subunit)
- NFE2L1 (NFE2 like bZIP transcription factor 1)
- GOLGA4 (golgin A4)
- IQGAP3 (IQ motif containing GTPase activating protein 3)
- KIRREL1 (kirre like nephrin family adhesion molecule 1)
- OPTN (optineurin)
- HP1BP3 (heterochromatin protein 1 binding protein 3)
- SIPA1L3 (signal induced proliferation associated 1 like 3)
- EIF4B (eukaryotic translation initiation factor 4B)
- CANX (calnexin)
- INSIG1 (insulin induced gene 1)
- ABHD17C (abhydrolase domain containing 17C, depalmitoylase)
- SQLE (squalene epoxidase)
- RHOA (ras homolog family member A)
- DOT1L (DOT1 like histone lysine methyltransferase)
- NCOR2 (nuclear receptor corepressor 2)
- MYO9B (myosin IXB)
- DIP2C (DIP2 acetate--CoA ligase C (putative))
- ATP2B1 (ATPase plasma membrane Ca2+ transporting 1)
- FOSL2 (FOS like 2, AP-1 transcription factor subunit)
- BOD1L1 (biorientation of chromosomes in cell division 1 like 1)
- TAC4 (tachykinin precursor 4)
- DLGAP4 (DLG associated protein 4)
- DIDO1 (death inducer-obliterator 1)
- APP (amyloid beta precursor protein)
- CTSL (cathepsin L)
- SERINC1 (serine incorporator 1)
- RPS4X (ribosomal protein S4 X-linked)
- BNIP3 (BCL2 interacting protein 3)
- SEC23A (SEC23 homolog A, COPII component)
- HIVEP2 (HIVEP zinc finger 2)
- CNOT12 (CCR4-NOT transcription complex subunit 12)
- GDI2 (GDP dissociation inhibitor 2)
- RANBP9 (RAN binding protein 9)
- COPA (coat protein complex I subunit alpha)
- RAD23B (RAD23 nucleotide excision repair protein B)
- AP2M1 (adaptor related protein complex 2 subunit mu 1)
- TLN1 (talin 1)
- GANAB (glucosidase II alpha subunit)

Decreased expression (100):
CXCL8, GAPDH, HSPA5, STAT1, TIMP3, NAMPT, CD44, PSD3, PARP14, FRMD4A, ITGB1, ZBTB20, IER3, EXT1, ZNF292, IFI16, H1-0, TPM1, FNDC3B, NRP1, FHIT, IFIH1, GLIS3, MAML2, ANXA2,
SMC4, PDE4D, SLIT2, MX2, IFI44L, PLSCR1, ZEB1, SMYD3, DDX60L, THBS1, PLCB1, TMEM178B, SP100, MAP4, POTEF, HMGB1, FBXO32, ROBO1, HIF1A, ALCAM, EGR1, IFI44, HSP90AA1, COL1A1, MBD5,
RTN4, XAF1, RRBP1, FAM20C, SAMD9, IFIT3, ELL2, GBE1, BRWD3, PGK1, PMP22, EPSTI1, DCBLD2, TPT1, PDIA3, RUNX1, NREP, IQCJ-SCHIP1, PTPRG, BBS9, ENO1, MBNL1, COL1A2, CAVIN1, AP3B1,
ZFP36L1, MX1, NCOA7, PLOD2, RPLP1, RPS21, SEC24D, RIGI, RBM39, RNF213, ABL2, IFI6, KMT2E, TNNC1, DDX60, SNAP25, RLF, RAD51B, GLS2, EIF2AK2, ANKRD28, PTMA, SPATS2L, EML5, DPYD

Set: Crizotinib (hydrochloride)_RPMI-7951
Crizotinib (hydrochloride) perturbation in RPMI-7951 cell line (Tahoe Therapeutics)
